Organism: Homo sapiens
Source: Harmonizome dataset Carcinogenome Chemical Perturbation Carcinogenicity Signatures
Set type: small molecule perturbation
Association: gene-small molecule perturbation associations by differential expression of gene following small molecule perturbation
Measurement: gene expression by L1000 assay

Increased expression (52):
ANO10 UBQLN2 HBB VGLL4 HLA-DRA CD74 MBOAT2 NGRN ADAT1 ARHGEF28 NIPAL2 PGLYRP4 GDF3 PARP16 MAP3K19 MEF2C MMP2 MEN1 CCP110 GJD2 TMEM43 SYT17 MAP7 DUSP8 MMP9
DOCK3 RFTN1 SIRT6 PCNT ITPKA ADM ST6GAL1 GRIN2A ZNF253 STIMATE TTLL12 CIAO3 OR2C1 CD40 EDN1 CHST5 DNMT3A PPOX DENND4B EHMT2 AIFM2 VIPR1 MAGI2 PRAMEF26 CACTIN
ZNF33B PLCXD1

Decreased expression (31):
COPS7A, TSPAN4, KIF14, SLC25A46, DYNLT3, UQCR10, ANXA2, PSMG1, ACAA1, IFITM2, NT5C, BASP1, TOMM34, FBXO7, IGFBP4, TIMM9, ARID4B, CBR3, CDKN2D, PFN1, CD81, PRKAG1, TXLNA, ANXA6, ZCCHC24,
CRTAP, IFT20, MYG1, LTBR, BRMS1L, CD151

Set: CRCGN017_MCF10A.WT.HP_24H:F03
beta-carotene 5.67 um perturbation at 24 h in MCF10A.WT.HP (Carcinogenome)
